Organism: Mus musculus
Source: Enrichr library RNAseq Automatic GEO Signatures Mouse
Set type: genes differentially expressed between conditions of a GEO RNA-seq study

Up-regulated or higher (250):
Ugt1a6a, Lgals1, Senp3, Ftl1, Ighj1, Rpl23a-ps5, H1f4, Dse, Trem2, Anxa11, Pkd1l2, Npc1, S100a4, Cntrob, St6galnac2, Morn1, Sned1, Sgk1, Mapre3, Gps2, 2810408A11Rik, Gm5148, Best1, Clec12a, Tnfrsf11a,
Gstt3, Mafb, Gm15433, Ccl2, Sirpb1c, Med11, Cd68, Gm6685, Myo10, Dennd2d, Pik3r6, AC132444.2, Eif5a, Acvr2b, Arc, Zfr2, Trim46, Hpse, Ndufa12-ps, Anxa2, Stx8, Ctdnep1, Gla, Afap1l1, Tmem107,
Mrpl33, Fam234a, Cx3cr1, Tmem106a, Ugt1a7c, Per1, Eif4a1, Tmem51, Fitm1, Pgd, Trpv4, Slc4a8, Jun, Acap1, Csprs, Ckm, Kcnab3, AC132444.4, Naga, Sat2, Pmaip1, Clec7a, Rbp4, Zmynd15, Cyb5r3,
Dusp1, Tlr2, Ugt1a2, AC133103.6, Ndel1, Tpd52, Spsb4, 2200002J24Rik, Vamp2, Ighj4, Rras, Gm11735, Zbtb4, Gstm7, Rnf13, Gsdme, Ptprs, Phf23, Ctc1, Nav1, Tmem220, Gm2316, H1f0, Mthfr, Slc16a5,
Fblim1, Phf11, Acvrl1, Tbc1d16, Cstb, Coro2a, Cgnl1, Tnf, Sp140l2, Trappc1, Kctd11, Sh3bp2, Erdr1x, Gm21988, Gtsf1, H2bc6, Gm12366, Rnasek, Gusb, Snx24, Dock6, Plscr3, Sfxn5, Gabarap, Rap1gap,
Flnb, Rpl26, Rab11fip5, Fam131a, Abcb1b, Klkb1, Junb, H3c14, Ugt1a6b, Zbtb40, Polr2a, Aurkb, H2ac6, Pik3r5, Parp3, Wrap53, Gpr179, Or5m8, Clec1a, Gm13340, Gm15772, Pnrc1, Fosb, Or10ak9, Plekhh2,
AC125149.3, H2bc7, Cxcl16, St6galnac1, H2bc23, Acadvl, H4c14, Tulp2, Slc35b4, Camk1, Kdm6b, H2bc14, Gria3, Mpdu1, Tnfsf8, Cfb, Selenom, Ier5l, Kcnn3, Sertad1, Plpp7, Scpep1, Dnah2, Clec1b, Ighj3,
Sv2a, Arl4d, Gm3695, Gm16867, RP23-416P12.3, Cacna1f, Dlg4, Fcgrt, Plin3, Adprm, Itgb7, Elp5, Bacc1, Shbg, mt-Co1, Clec4d, Sulf2, Gm15568, Krt7, Or10ak16, Agpat4, Ecm1, Neu1, Ugt1a1, Ctsb,
Borcs6, Arhgef10l, Rd3, Tpp1, Smim40-ps, Sp110-ps1, Gprc5b, Hfe, Ccdc158, Thap3, Ntn1, Eeig1, Gltp, H3c11, Plec, Fos, Slc25a35, Fosl1, H2bc3, Tnfsf13, H2ac19, Lilra5, Itgad, Gm29397, Gm2619,
Gm13192, H2bc8, Shtn1, Neurl4, Dhrs3, H3c6, Dvl2, Prmt2, Plod1, Srxn1, Arrb2, Ttc12, Mmgt2, Naa38, Hsd3b7, H4c18, Gm10136, Cstad, 2610524H06Rik, Fxr2, Anxa5, Gm7609, Clcn7, Sco1, Tmem256

Down-regulated or lower (250):
4930447C04Rik, 4933427D14Rik, Abcb10, Ache, Ackr3, Adamts4, Adamts5, Adamts1, Adgrg2, Adra2a, Aggf1, Agtr1a, Ahctf1, Ak4, Aldh1a1, Amfr, Ammecr1, Apmap, Apoo-ps, Arel1, Arhgap19, Arhgdig, Aspm, B3gnt7, Bcar1, Bcl11a,
Bdp1, Blnk, Bmp1, Bmpr1a, Brd7, Btf3, Btla, Btnl9, Bzw1, C2cd4a, C5ar2, Ccdc86, Ccnb1, Cd209a, Cdc16, Cdk5rap1, Cenpl, Cfap126, Cish, Cks2, Clca3a1, Clcn2, Cnot1, Cnot7, Col27a1,
Cox17, Cpe, Cplx2, Cramp1, Crppa, Csnk2a2, Dcbld1, Ddias, Dek, Dhcr24, Dnaja2, Dnaja4, Dpp4, Efcab8, Eif1b, Elavl1, Enpep, Hlf, Epdr1, Ercc8, Erfe, Fam8a1, Fgfr1, Fgfr3, Fgfrl1,
Fhit, Rgs16, Gdf3, Gid4, Gimap9, Gja4, Gm11839, Gm13237, Gm13841, Gm15452, Gm1866, Gm21854, Gm2541, Gm336, Gm3604, Gm6473, Gm6478, Gm8210, Gm8494, GM9817, Gna14, Gpbp1, Gpc4, Grb10, Gucy1b1,
Gypa, Hdac7, Hjurp, Hmgb2, Hmgcr, Hnrnpa0, Hoxa7, Hoxb2, Ighv5-4, Inhbb, Inhca, Irag1, Jak2, Jmy, Kdm8, Kif20b, Kif4, Kng1, Kpna2-ps, Larp4b, Dld, Lgr4, Lmtk2, Lonp2, Lpcat2,
Lsm6, Marchf7, Mark1, Mbnl3, Med7, Mier3, Mip, Mmp13, Mobp, Mrc1, Mta1, Mtrr, Myo1d, Nacc1, Naf1, Ncan, Ncoa6, Net1, Nfatc3, Nfia, Nherf1, Nmnat2, Npr2, Nr3c2, Nucks1,
Nudt21, Nup153, Lnpk, Odc1, Otud4, Paqr8, Pard6g, Pde3b, Pde4d, Pet117, Pgap6, Phf6, Phyhip, Pif1, Pkd1l3, Pla2g4c, Plod2, Podxl, Prelp, Prg2, Prickle2, Prkcq, Prps1l3, Psme4, Ptch1,
Ptger3, Rad17, Ralgps2, Rasa2, Rfwd3, Rhoh, Rnase12, Rnf114, Rpgrip1l, Rps4l, Ryk, S1pr1, Sdc1, Sdsl, Senp2, Serinc5, Serpina3n, Serpine2, Sgo1, Shcbp1, Shroom2, Sipa1l1, Slc18a2, Slc30a4, Slc40a1,
Slc45a3, Slc6a15, Slfn10, Smg7, Sos1, Spata2, Sprtn, St6galnac5, Tbca, Tek, Tent4a, Tet1, Tfdp1, Thoc3, Timm29, Tma16, Tmeff1, Tmem98, Tmprss6, Tnfsf11, Trappc5, Trgc1, Trim59, Trmt1, Tspan6,
Uhmk1, Usp38, Ust, Utp15, Vangl1, Vmn2r26, Vps13a, Wrn, Xcr1, Xlr3a, Xlr3b, Xlr4a, Zbtb35, Zc3h14, Zcchc14, Zdhhc14, Zdhhc2, Zfp1009, Zfp2, Zfp266, Zfp354c, Zfp808, Zfp934, Zfp961

Gene list: Chromosomal Deletions Heterozygosity P53-Independent GSE69654 1
Study: GSE69654
